FABP2
Homo sapiens, Harmonizome dataset LINCS L1000 CMAP CRISPR Knockout Consensus Signatures

fatty acid binding protein 2, intestinal. The intracellular fatty acid-binding proteins (FABPs) belong to a multigene family with nearly twenty identified members. FABPs are divided into at least three distinct types, namely the hepatic-, intestinal- and cardiac-type. They form 14-15 kDa proteins and are thought to participate in the uptake, intracellular metabolism and/or transport of long-chain fatty acids. They may also be responsible in the modulation of cell growth and proliferation. Intestinal fatty acid-binding protein 2 gene contains four exons and is an abundant cytosolic protein in small intestine epithelial cells. This gene has a polymorphism at codon 54 that identified an alanine-encoding allele and a threonine-encoding allele. Thr-54 protein is associated with increased fat oxidation and insulin resistance. [provided by RefSeq, Jul 2008] (NCBI Entrez Gene Database, 2169)

Link: https://ncbi.nlm.nih.gov/gene/2169
Set type: gene perturbation
Association: gene-gene associations by differential expression of gene A following perturbation of gene B
Measurement: gene expression by L1000 assay

Increased expression (250):
XIC, NUSAP1, VCAM1, KRT18, MAP7, NNMT, HMGCS2, PCNA, RNASE1, CHI3L1, CA2, GALNT3, ALOX5, PDGFC, ANPEP, SLC25A13, IGFBP2, PLAAT3, YAP1, MICAL2, SH3BP4, FST, CCNE2, CXCL9, SERPINA1,
SMAD7, MNAT1, CD9, FOLR1, PLS3, SOCS1, RAPGEF5, PHTF2, CKS2, TM4SF1, WT1, MT1E, HSD17B6, SMC1A, SOX9, DDAH1, SORL1, SGK1, SERPINI1, P2RX5, CST3, TCTA, FUT8, COMP, CPB1,
MAOB, TACSTD2, CLPX, PCSK6, CCNB1, ALDH8A1, KLK6, TMSB15A, C4BPB, LTF, CXCL10, GAS6, COMT, CANT1, GATA6, GGH, RNPS1, ENC1, H1-0, GATM, C1QB, HOXC10, PERP, FIS1, PUDP,
BIRC2, DSE, RAB1B, ASNS, PLBD1, FUCA1, DSG2, ARG1, SLC31A2, SLC20A1, PPP2R3C, MYBL1, DNAJA3, PPP1CA, TSPAN6, COXFA4, NAT1, BTBD3, WASF1, GJB1, SLC30A1, PRDX2, MMP9, EXT1, TMEM176A,
FGFR3, CFB, SLC12A2, PON2, BCAT2, SRGN, KCTD5, ELF5, GOT1, DBF4, SERPINE2, SAC3D1, CAPG, LRP5, RPA3, RAB32, REXO2, C11orf24, EMID1, POLE2, COLEC11, PTTG1, PBK, MTCL1, CSF2RB,
LYZ, DACT1, LCN2, RER1, TBC1D4, CLU, MRPL49, TYROBP, CAPZA2, QPCT, C2, RGS2, PHACTR2, NFE2L2, MRPS28, DYNLT3, ITGAE, CSRP1, CCNA2, BIK, STAM, ST6GALNAC5, PAXIP1, HPRT1, DHCR24,
H1-2, BMP2K, KRT7, PRKCZ, INHBA, RAB8A, ZNRD2, RASGRP1, PSMD2, EIF1AX, TMEM87A, MGAM, SPINT2, GLRX2, GALNT1, RBBP8, PLEKHF2, C11orf68, H2BC12, C1QA, DEPTOR, ATP5MF, SLC46A3, ALDH7A1, AURKAIP1,
BGN, FCER1G, MRPL40, MOSPD1, SLC27A2, GNE, DEFA4, MTMR2, COMMD4, BASP1, TMPO, CD22, SOCS5, NOTCH2, CEACAM8, NPM3, PTPRK, TEX30, ADO, ARL4A, IFI30, MINPP1, HTRA1, SGCE, TSPAN5,
RAE1, UGT2B28, CHMP6, PDIA3, STAB1, BANF1, AMIGO2, SNRPB, H2AX, EOLA2, HOXA10, SMCO4, TMEM106C, STK17A, CSTA, PLA2G4A, YIF1A, PPARG, SAMSN1, TJP2, CYP2B6, MT1F, LYRM1, SLC39A8, TMEM176B,
MAGI2, NUPR1, LAMP5, NEAT1, SNRNP25, BUD31, ECI1, CD320, XK, DNAJC15, C4BPA, CCL13, KRT8, SCGB1D2, MYB, HMGB3, POLR2I, TPI1, DPM3, DYSF, UGCG, REEP5, MPC1, ACTL6A, NECTIN3

Decreased expression (250):
RPS4Y1, EIF1AY, KDM5D, DDX3Y, MEN1, APOD, BEX1, CHRDL1, USP9Y, CAMK2N1, PDE4B, SFRP1, SNAP25, TARBP1, INAVA, LRP4, C14orf132, SERPINB2, SRC, ACTG2, SPARC, BCHE, GPM6B, OPHN1, MSX1,
MGP, IGFBP5, SCGB1A1, AKR1B10, SRPX, PBX3, EEF1A2, ASCL1, NDN, ZFP36L2, CAV1, KYNU, MX1, LMO3, NPIPB3, ETFB, FHL1, NTS, TUBA1A, ROBO1, RAB25, CD93, ATP1A2, SERPINB9, CD99,
TIMP4, SORBS1, KLF6, ACKR3, ZNF331, TFF1, FOXN3, RARRES1, PLP1, COL15A1, PSAP, AFF1, OLFM1, BPHL, ACTA2, NRN1, ERAP2, NINL, CAST, S100A7, CFD, CLEC2B, ADM, CRYAB, NRCAM,
SGCG, EIF4B, PCSK1N, TTTY15, GNPTAB, GLG1, INA, YBX3, OLFML3, STX4, ACTB, COL21A1, COG7, TUBB2B, BLMH, SLC26A2, B4GALT6, CALCA, CRK, ADGRG2, RHOA, GRB7, OSR2, MX2, TRIM22,
ID1, FLI1, NDRG4, ARHGAP15, IFI44L, ATP2B4, A2M, COL4A5, CSDE1, PTHLH, CNPY3, FMO2, ETS2, RGCC, FABP7, NR0B1, LAMA4, COPA, LPAR6, DDR2, NPTXR, SELENOP, TNNC1, CLIP1, ACKR1,
LPP, THBS4, HIP1, LDB2, DHRS3, LAMB1, NID1, CLEC11A, PAPSS1, FGB, RGS5, TNC, EIF3E, GNA13, DES, TGFBR3, IVNS1ABP, CXCL5, CLCA2, PPP1R1A, PCSK1, DMAC2L, NOTCH3, NCK1, MSMB,
LEFTY1, ELK3, VCAN, CREB3L2, SRSF1, UBE3B, BEX4, PRAME, COLEC12, FNBP1, RPS6KA1, ATP2A2, RUNX1T1, ASRGL1, SET, RAB11FIP1, UBR5, DAPK1, SNHG32, PLCB1, CYRIA, AHCYL1, NEBL, CES1, CASP10,
SNHG14, PTP4A3, HOXA5, HNRNPA1, HSP90AB1, RASA4, SPOCK1, HNRNPA3, TTC3, SERPINB3, IGSF1, FABP4, NUCKS1, EDN3, FGG, SLC2A5, MAPKAPK2, MAP2K6, EHD3, SERPINB8, METRN, HOXB2, HLA-B, RPS9, UBE2G2,
GABRP, PBX1, NLGN4X, ITGA7, ADCY2, BCL11B, FAR2, EREG, MKNK2, P2RX4, MCTP1, COL4A6, TOMM20, MACROH2A2, OPN3, ZNF721, FOSL2, ABHD2, ESD, C6orf62, DHRS9, AOC3, MFNG, LGALS9, GATD3,
RNF144A, GPR183, MXRA8, AKAP1, MXRA5, IL33, OGN, PCDH8, DNAJB4, IGF2BP3, BAMBI, B4GALT4, CDH3, TAOK3, SLC16A4, UCHL1, PPP1CB, NTRK2, DKK2, MBOAT7, UBA6, CYP26B1, DBN1, TAGLN3, ATP1A1
